Gene set: BRD-K33720394_(S)-1,1-dimethyl-2,3,4,9-tetrahydro-1H-pyrido[3,4-b]indole-3-carboxylic acid JAS07_00S_HT29_6.0_h_10.0_um
Species: Homo sapiens
Database: Harmonizome dataset LINCS L1000 CMAP Signatures of Differentially Expressed Genes for Small Molecules
Set type: small molecule perturbation
Association: gene-small molecule associations by differential expression of gene following small molecule perturbation
Measurement: gene expression by L1000 assay

Increased expression (131):
1060P11.3, AAMDC, ABHD3, ACOT7, ADAM10, ADCY9, AK1, AKR1B1, ALDOC, AMDHD2, ANXA5, ANXA6, ARHGAP29, ARL6IP5, ATP6V1D, BAG3, BLVRA, BRD3OS, CALM1, CAP1, CCND3, CDK2, CDK2AP2, CDKN1A, CDKN1C,
CETN2, CHPT1, CIB1, CRIP1, CTR9, CTSV, CYB5R1, DLD, DNAJB1, EDNRB, ENAH, FAM117A, FLNA, FN1, FOSB, FOXO4, G6PD, GADD45B, GALNT10, GLRX, GLS, GNAI2, HLTF, HMGCS1, HPCAL1,
HSDL2, HSPA1A, HSPA2, HSPB1, HSPH1, ID2, IDI1, IFI6, IFT20, IFT57, INSIG1, JPT1, KCTD5, LEF1, LGMN, LIPA, LPIN1, MAGED1, MAPKAPK2, METRN, MLF1, MPZL1, MXRA7, NDUFV1, NEU1,
NHERF1, NOSIP, NSMF, OAT, OPN3, OSBPL8, OSTM1, PALLD, PBXIP1, PLA2G15, PLD3, PMEL, PRKCD, RAB11FIP1, RAD9A, RAP1GAP, RB1CC1, RFK, RHOB, RIMS3, ROGDI, RPS4Y1, RPS6KA1, RTN3, RUNX3,
SCPEP1, SEPHS2, SEPTIN6, SERPINB9, SERPINI1, SHANK2, SIGIRR, SLC1A1, SLC31A1, SLC9A6, SMPD1, SNAP23, SNN, SRD5A1, STX1A, STXBP1, TBPL1, TCFL5, TIMP3, TMEM41B, TOB1, TPST2, TRAK2, TSPAN13, TSPAN4,
TUBA1A, TUFT1, VAMP7, VAT1, VIM, ZMAT3

Decreased expression (73):
- SINHCAF (SIN3-HDAC complex associated factor)
- MRTO4 (MRT4 homolog, ribosome maturation factor)
- MYC (MYC proto-oncogene, bHLH transcription factor)
- COMT (catechol-O-methyltransferase)
- GTPBP8 (GTP binding protein 8)
- SLC35F2 (solute carrier family 35 member F2)
- JADE2 (jade family PHD finger 2)
- EIF4A1 (eukaryotic translation initiation factor 4A1)
- NIBAN1 (niban apoptosis regulator 1)
- GSAP (gamma-secretase activating protein)
- GPX2 (glutathione peroxidase 2)
- CPA3 (carboxypeptidase A3)
- ST6GAL1 (ST6 beta-galactoside alpha-2,6-sialyltransferase 1)
- PUF60 (poly(U) binding splicing factor 60)
- ANXA10 (annexin A10)
- PLK1 (polo like kinase 1)
- NRIP1 (nuclear receptor interacting protein 1)
- CTSS (cathepsin S)
- TDO2 (tryptophan 2,3-dioxygenase)
- ARID1A (AT-rich interaction domain 1A)
- FNDC3B (fibronectin type III domain containing 3B)
- CTSO (cathepsin O)
- GZMB (granzyme B)
- FOSL1 (FOS like 1, AP-1 transcription factor subunit)
- MYH11 (myosin heavy chain 11)
- PHLDA1 (pleckstrin homology like domain family A member 1)
- DENND2D (DENN domain containing 2D)
- EMG1 (EMG1 N1-specific pseudouridine methyltransferase)
- CCND2 (cyclin D2)
- FILIP1L (filamin A interacting protein 1 like)
- BPTF (bromodomain PHD finger transcription factor)
- CXCL11 (C-X-C motif chemokine ligand 11)
- RPL10 (ribosomal protein L10)
- GUCY1A1 (guanylate cyclase 1 soluble subunit alpha 1)
- MYO5C (myosin VC)
- TCERG1 (transcription elongation regulator 1)
- RCN1 (reticulocalbin 1)
- VWF (von Willebrand factor)
- PLN (phospholamban)
- C2CD5 (C2 calcium dependent domain containing 5)
- UBE2E3 (ubiquitin conjugating enzyme E2 E3)
- ATF5 (activating transcription factor 5)
- OBSL1 (obscurin like cytoskeletal adaptor 1)
- SPARCL1 (SPARC like 1)
- PTPRZ1 (protein tyrosine phosphatase receptor type Z1)
- EREG (epiregulin)
- HMGB2 (high mobility group box 2)
- KRT13 (keratin 13)
- SPRR3 (small proline rich protein 3)
- LTF (lactotransferrin)
- KANK1 (KN motif and ankyrin repeat domains 1)
- BMP4 (bone morphogenetic protein 4)
- OGFOD3 (2-oxoglutarate and iron dependent oxygenase domain containing 3)
- ZFP36L2 (ZFP36 like 2 zinc finger CCCH-type)
- PAX6 (paired box 6)
- SPINK1 (serine peptidase inhibitor Kazal type 1)
- TLCD3A (TLC domain containing 3A)
- SYNCRIP (synaptotagmin binding cytoplasmic RNA interacting protein)
- FERMT1 (FERM domain containing kindlin 1)
- ERAP2 (endoplasmic reticulum aminopeptidase 2)
- COL4A6 (collagen type IV alpha 6 chain)
- GPNMB (glycoprotein nmb)
- CSF2RB (colony stimulating factor 2 receptor subunit beta)
- SPRY2 (sprouty RTK signaling antagonist 2)
- IDO1 (indoleamine 2,3-dioxygenase 1)
- DPYSL3 (dihydropyrimidinase like 3)
- FANCL (FA complementation group L)
- CFLAR (CASP8 and FADD like apoptosis regulator)
- CYP3A5 (cytochrome P450 family 3 subfamily A member 5)
- XIST (X inactive specific transcript)
- CPE (carboxypeptidase E)
- MECOM (MDS1 and EVI1 complex locus)
- KEAP1 (kelch like ECH associated protein 1)
